MGS548 Human mixed sex deltoid muscle v heart ventricle GSE7307
Homo sapiens, Enrichr library SysMyo Muscle Gene Sets

Study: GSE7307
Set type: genes differentially expressed in disease samples or models against controls
Resource: http://sys-myo.rhcloud.com/

Down-regulated or lower (170):
ABLIM3, ACAP3, ACTC1, ADCY5, ADD3, ADGRF5, AGT, AK4, APH1A, APP, AQP1, ATP1B2, ATP8B2, C14orf180, C1orf115, CALR, CAPNS1, CAPZB, CCND2, CCND3, CD34, CDH2, CDK18, CHCHD10, CITED4,
COL18A1, COL4A2, COL6A2, CORO2B, COX6A2, CRIP2, CSDC2, CYB5R3, DAND5, DENND5A, DNAJC7, DPP7, EHMT1, EPB41L2, EPHX1, ESAM, F3, FADS1, FEZ1, FLNA, FXR2, GALNT16, GATA6, GDI1, GIPC1,
GNAI2, GPBP1L1, GRK5, GSR, GUCY1B1, HCP5, HLA-DRA, HLA-F, HMG20B, HNRNPUL1, HYOU1, IFI27, IFI6, IGFBP4, INAFM1, ITM2A, JUP, KANSL1, KCNH2, KDELR1, LAMA5, LAMB1, LBH, LENG8, LEPROTL1,
LGALS3BP, LIMS2, LRRC49, MAP1B, MEIS2, MFHAS1, MGAT4B, MGAT5, MRPL23, MRPL52, MTSS2, MYBPC3, MYL7, MYOCD, MZT2B, NAV2-AS2, NBL1, NCKIPSD, NDRG4, NFIC, NHERF2, NICN1, NID1, NKX2-5, OGDH,
PABPN1, PCSK7, PDE1C, PEA15, PFKP, PFN1, PHACTR1, PHACTR4, PKIG, PLEKHA5, PLXNB2, PPDPF, PPP1R15A, PRKCSH, PTGDS, PTGFRN, PTMS, PTN, PTPA, PYGB, RABEP2, RAMP2, RAMP3, RBPMS, RBPMS2,
RHOC, RNASE1, RNF207, RNF44, RP11-588K22.2, RP11-6N17.4, RP3-332B22.1, RRAS, RUSC1, RYR2, S100A1, S100A11, SCN5A, SDF4, SELENOM, SKI, SLC12A7, SLC35F1, SLC4A3, SLCO3A1, SMC3, SMIM3, SORBS2, SPTAN1, SPTBN1,
SRPX, STING1, SYNDIG1, TAF6, TBC1D9, TENM2, TESC, TGFB1I1, TINAGL1, TLE5, TMEM214, TMSB10, TNNI3, TNS2, TRAPPC1, TRIB2, TRIM28, TSPAN18, WWC3, ZFP36L2
